Organism: Homo sapiens
Source: Harmonizome dataset Tahoe Therapeutics Tahoe 100M Perturbation Atlas
Set type: drug perturbation
Association: gene-drug perturbation associations by differential expression of gene following drug perturbation
Measurement: gene expression by RNA-seq

Increased expression (100):
GAPDH HSP90AA1 POTEF HSP90B1 TXNRD1 HSPA5 ERO1A TRIO PABPC1 TMSB10 S100A6 MT2A ITGA2 ALCAM ELL2 YWHAZ PTMA PLOD2 ENO1 FTH1 TXNIP IFI27 NR3C1 MAP1B RPLP1
GBE1 SGMS2 FN1 RPS19 S100A10 RPL8 NPEPPS ADAM9 RNF19A RNF145 RUNX1 FHIP1A ATP2B4 KRT7 HIF1A DCBLD2 RPLP0 MSN LOC112694756 EEF2 HMGA1 S100A9 CD44 NFKB1 RPL32
KLF6 TSC22D2 NFKBIZ ARHGAP42 EZR SERPINB1 LAMB3 PARD3 DSG2 ANXA2 PPARG HSP90AB1 RASAL2 EIF4G2 NFKBIA LDHA GPRC5A GRAMD2B PDIA4 TMBIM6 NDRG1 DST DUSP10 HSPA8 SEPTIN7
CALR ERC2 NAMPT HNRNPA1 EEF1A1 COXFA4L3 UGCG IL6ST YBX1 LGALS3 MAP4K5 GPX4 EDIL3 TPD52 ASAP1 ARRDC3 VGLL3 CCNI BRD2 SH3RF2 GLS2 OSMR DSPP MYOF UBC

Decreased expression (100):
LPP, TPT1, SAMD4A, RAI14, FNDC3B, LMO7, GOLGB1, TOP1, TTC3, SQSTM1, RPL37A, RERE, IGFBP3, ARHGEF3, LIMCH1, GFPT1, RPS29, EGR1, ASPH, RPS27A, CSTB, RBM47, GRB10, PDLIM5, MAP3K13,
NAV2, KDM5B, MORF4L2, CALM2, ARF4, ITCH, MSI2, FNBP4, INTS6, FBXO34, CTBP2, AP3B1, ARHGAP5, UPP1, TMF1, WSB1, NUFIP2, RPS3, ANTXR2, CANX, SMAD3, EIF1, FUT8, RPS12, CEP350,
ZNF217, BBX, VPS13B, WARS1, TNFRSF10B, HLA-A, ANKHD1, DDX3X, HLA-B, TMEM165, HECTD1, PPFIA1, FAM107B, PIK3CB, CSNK1A1, FTL, RSF1, RAB5A, ATOSA, NT5C2, TEAD1, F3, TMEM263, STC2, BIRC6,
PLEC, ANO10, MBOAT2, RPS13, PLSCR1, EXOC4, POLR2A, RABGEF1, MAML3, LRCH3, USP34, LRRC23, CRABP2, GLRX, NECTIN4, PDXK, TUT7, MCL1, EPRS1, MARK3, MON2, FBXW11, KDM2A, ARID4B, FAM177A1

Gene set: APTO-253_NCI-H2347
APTO-253 perturbation in NCI-H2347 cell line (Tahoe Therapeutics)
